Organism: Homo sapiens
Source: Harmonizome dataset CM4AI KOLF21J CRISPRi Gene Perturbation Atlas
Set type: gene perturbation
Association: gene-gene perturbation associations by differential expression of gene A following perturbation of gene B
Measurement: gene expression by RNA-seq

Increased expression (390):
SEC14L2 EPDR1 RNF166 RNF144B VPS18 RNPEPL1 PDE4C GALNT4 BLZF1 USH2A CPT1A TIPE1 XKR7 MAGEE1 BBS2 SULT1C4 MAPT ZNF200 TRIM34 AFP ZBED3 IKBKE H4C5 ZNF28 BAIAP2
ANKRD42 CA12 TMEM240 WDR72 OGFOD2 ADAM21 ATOSB SSTR2 PRAM1 INPP5K NOL3 TGFB2 SIRT2 EFNA3 EML5 UQCRHL SPINT3 NPSR1 MN1 DHDH WNT3A ELMO3 HGF C11orf52 KLRD1
TNK1 SOX15 AIFM3 CLSTN2 LRCH4 APLN CACNA1H SEZ6 ARHGEF16 TTLL9 PLK5 YY2 S100A5 ENGASE NMNAT3 AGFG2 MMP21 KLHDC8B OVCH2 BRPF1 ETV2 PLXNA4 HBEGF RPH3A LVRN
RTP1 CR2 SLC7A14 CR1 ASMT NRROS HAS2 HAS1 OXT B3GALT4 PTGER1 HCST WDR5B NLRP10 ARRDC2 LEFTY1 ZNF454 PARP10 SERPINF2 KCNE5 KCNE3 SLC5A12 LOC102723564 DENND3 EMILIN2
CFAP144 ENKUR NBPF15 FMO5 SEMA4F CNNM1 C1orf74 DOK7 PCP4L1 PACSIN1 MCMDC2 GPR87 FOXK1 TOX2 CFAP52 CNTN5 ALOX5 HPSE LINGO3 MELTF FNDC11 H2AC11 TMEM272 CFAP73 MINDY4B
SHISAL2A H2BC18 CIMIP7 INSYN2B TAFA1 TTLL13 SMIM41 TRAPPC14 MINAR1 CFAP418 CFAP77 CFAP210 CCDC163 HEMK2 SLC26A7 SRSF3 KLHL32 CCDC144A GUCA1A FAM3B ACTRT3 ZNF597 NCAN NDRG4 UPK3A
SLC26A8 SACK1E MYO7A PDE6B CRTC2 ADCYAP1R1 ABCC8 ZNF287 MOSPD3 RLBP1 LRFN1 ULBP3 S1PR1 RNF212B PDE1B HSPB6 PRR19 FOXI3 ATP2B2 GOLGA6L9 ACTA1 PRB2 OR1F1 PLCXD2 MAP1LC3A
TFPI PPP1R42 AGA MAG RBM43 FAM9B SCGB1A1 OR56A1 NXNL1 RSPH10B2 BTNL8 FAM50B HSPA1L CDHR1 ZBTB8B ZNF540 KLF5 JSRP1 WFDC6 HPD SPINK9 SLC47A1 NIPAL1 RFX4 RHPN1
CCL28 LIG4 WNT2B MCAM CMTM1 NBPF9 FBXL3 DCAF12L1 TTBK1 FICD YAF2 NPIPB15 FOXP2 PDCL2 LRRC43 RND1 ALPK1 TMED6 CDH12 BCL2L10 CSDC2 PAH CCNI2 KCTD19 KCTD12
NBPF26 GPR143 HFE ADCY10 HLA-DMB TM4SF18 SYT3 SLC17A9 GJC3 GOLGA8N SLC38A6 CPXM1 HNMT ALDH3B1 SNX32 ENTPD2 C2CD4D TECPR1 LMOD3 HCK SEC14L6 NRIP3 CCDC73 ZNF599 RELN
CRYBA4 NT5DC4 SCUBE3 LRRC7 ART1 NATD1 DGAT1 TSKS WNT5A LTB4R TMEM220 HACD4 EPN3 GDAP1L1 C4orf33 RPP14 VIPR2 ARID5A SYTL3 TNMD FBRS GPRC5A IL23A ACRBP DNAH2
SLCO1C1 OTOGL PM20D1 TMEM215 RTN4RL2 LRRC34 IDNK SLC5A5 ZNF488 RDH10 IRF2BP1 PYGM R3HCC1 AMPD2 F13A1 LPAR2 GPER1 MAST3 TULP2 CD37 AK8 HHIPL1 NR4A1 USP30 KCTD4
ANKRD44 MAPK12 ANKRD31 FABP3 KLHL11 ZNF793 PPP1R21 SHANK3 C1QTNF6 FILIP1L ADAMTS2 LNP1 PLSCR4 SMUG1 ALG14 MCM5 YES1 MIER3 ADARB1 ANKRD23 SGSM3 PMS2 SLC4A2 ADHFE1 SPRING1
ARHGAP24 TNIK WWC1 TCF19 RNF157 CERS5 NUDT11 GCC2 TMEM68 STAC CAMKMT ERMP1 FBXL7 UBE2D2 LDB1 SLC9A7 TRIB1 NOS1AP MRPS22 SOBP ZNF786 POP7 MCL1 YWHAH TOB2
COMMD1 UBR1 MARCHF3 TMX3 HMBOX1 UBE2G1 GXYLT2 MTURN ZFHX2 UNC13B PELI2 RNPEP SELENOK UFL1 PLAAT5 RGPD5 WIF1 SCX DRD3 IFIT5 VIPR1 BZW1 GGTA1 PRSS3 HSBP1L1
TBC1D32 OGDH SLF2 LDB2 CTCFL B3GALT1 ESS2 SLC38A5 CCM2 DAG1 POLK C5orf15 TRIP4 PSMD8 ATF2

Decreased expression (194):
TPD52L1, RGS12, MSRB2, ZNF346, DZIP1, HGS, MRNIP, TJAP1, REL, COL9A3, RAB1B, MYO5B, RING1, NRSN2, SAXO2, KLF13, COL2A1, METTL18, SPSB1, KAT2A, SNX17, GAS1, SMOX, TLCD1, SUB1,
ENHO, CD40, IQANK1, SNX21, DMPK, ZFP37, BACE1, PLA2G15, ANKRD45, ANKRD34B, DNASE2, UNC13D, SNAP25, MORN3, CHGA, PDLIM4, MEF2C, ERVK3-1, USF1, ECSCR, CXCL5, CHRNE, BIVM, RXRB, MYL9,
TCEAL7, C6orf120, PIGO, COQ6, C1orf50, ADAMTS5, ZSCAN26, AKT2, PPEF1, ITGA9, ADGRG6, GLB1L2, MOSPD2, LGI2, AKNA, ASPNAT, PCDHA12, PLLP, PCBP4, ANO9, LSM11, FGF1, GPR37, DNAI4, BRD3OS,
ZNF837, BPNT2, STAT6, OTOG, AFF2, PYGO2, ZNF528, POMGNT1, MORN1, PDPK1, SPA17, ARHGAP27, TMEM132A, CTNNBIP1, PARS2, TOR3A, SUMO2, CHPF2, NUP43, TPK1, CFAP43, PRR12, SLC35A5, TMEM116, ADGRB1,
ULK2, GNB2, KDM3A, OSTM1, RRN3, GARNL3, BDH2, SECISBP2, IP6K1, RNASEK, SEPTIN7, TM2D2, MTG1, PIGS, SAR1B, BCAS4, ZGRF1, AURKA, HSF2, RPS27L, SLC66A2, PDP2, CELSR1, SRPX, B4GALNT4,
TFPT, ASAH2B, USP38, LCA5, TPGS1, RNASEH2A, ATXN1L, MCF2, DNAJC14, SNCAIP, ALDOA, AHNAK, B3GLCT, MACIR, NUDT2, TSC22D4, NR1H3, MMAB, PPP2CB, BICDL2, RRP1, RPGRIP1L, RNF11, FAM168A, UBE2W,
EBPL, INO80D, TBC1D2, IER3, TARS2, AAAS, PFDN6, MTDH, SNTB1, PHF3, MIER2, BEND7, KIF3A, RBM23, ACAT2, RNASET2, UBQLN2, TNS1, CORO7, APLP1, SSBP3, SYNPO2, FBL, DPP3, TMC6,
BCL7B, WAC, NSFL1C, SGCB, AGO2, NPC2, HNRNPA3, CHMP2A, MRPL1, MRPS5, UBE2L6, LSM3, ADAM22, MRGBP, RPS11, DNAJC7, TRAPPC9, PPP3CA, ZFP14

Set: CPSF4
cleavage and polyadenylation specific factor 4, 30kDa. Inhibition of the nuclear export of poly(A)-containing mRNAs caused by the influenza A virus NS1 protein requires its effector domain. The NS1 effector domain functionally interacts with the cellular 30 kDa subunit of cleavage and polyadenylation specific factor 4, an essential component of the 3' end processing machinery of cellular pre-mRNAs. In influenza virus-infected cells, the NS1 protein is physically associated with cleavage and polyadenylation specific factor 4, 30kD subunit. Binding of the NS1 protein to the 30 kDa protein in vitro prevents CPSF binding to the RNA substrate and inhibits 3' end cleavage and polyadenylation of host pre-mRNAs. Thus the NS1 protein selectively inhibits the nuclear export of cellular, and not viral, mRNAs. Multiple alternatively spliced transcript variants that encode different isoforms have been described for this gene. [provided by RefSeq, Jul 2008] (NCBI Entrez Gene Database, 10898)
